AA-81-IB40_0.01uM
Homo sapiens, Harmonizome dataset NIBR DRUG-seq U2OS MoA Box Gene Expression Profiles

Dose=0.01uM, 3-amino-N-[3-(4-aminopiperidin-1-yl)pyridin-2-yl]-6-[3-(trifluoromethoxy)pyridin-2-yl]pyrazine-2-carboxamide, Kinase inhibitors;PKC inhibitor targeting PRKCA, PRKCQ, PRKCB, PRKCD, PRKCE (Novartis, 118873207)

Link: https://pubchem.ncbi.nlm.nih.gov/compound/118873207
Set type: drug perturbation
Association: gene-drug perturbation associations by differential expression of gene following drug perturbation
Measurement: gene expression by RNA-seq

Increased expression (4):
MYL6, RHOG, FAU, ENAM

Decreased expression (15):
CLN6 CEBPG PTPN1 RNF220 COX6A1 RHNO1 TCFL5 DHRS2 GPR75-ASB3 KDELR2 PIP4P1 PPP1CA STMP1 CAPN1 PEMT
